Gene list: Acemetacin
Species: Homo sapiens
Database: Enrichr library LINCS L1000 Chem Pert Consensus Sigs
Set type: genes differentially expressed after treatment with a drug or compound
Resource: https://maayanlab.cloud/sigcom-lincs/#/Download

Up-regulated or higher (244):
LIF, GPATCH8, IFIT1, SPRED2, P3H2, CPVL, YEATS4, CYTL1, ESR1, PECR, ST6GALNAC2, LPAR1, FAM86B1, USP18, LYZ, CST1, BCAT1, FCER1A, CD36, CRYAB, TNFAIP6, CLC, UQCRC2, GCG, ARHGEF3,
HILPDA, NEDD9, PF4, MRS2, CCL20, MAPKAPK3, POLR2G, P3H4, TREM1, FAM234B, RCAN1, SDHC, RNF5, HEBP1, SH3BGRL3, NAT1, CSNK2B, NID2, HBD, IL6, PNMA2, PDLIM1, IRX5, HDDC2, IL7R,
TMEM158, CAP2, MX2, KLRB1, THBS2, STC1, TUBB2B, GULP1, POLR1D, NNMT, FAR2, C2CD5, PSMB8, SGCB, FGFR1, HTRA1, TAGLN2, ANXA1, FABP7, PPP2R3C, MYBL1, VCAM1, MMP11, TIMM9, ZDHHC4,
RANBP9, MSLN, RCHY1, CHMP5, SP110, TYROBP, CDH6, TUBB6, LEF1, CLU, DCK, TOR1A, PLAAT3, LSM2, GPRC5A, ZNF281, ADPRM, ZFAND1, CA12, CST3, RELB, CADM1, GAS1, MRPL15, PRSS8,
FYB1, SETMAR, NQO2, POLE2, TIAM1, CXCL14, TUBB2A, LYPLA1, KRAS, FAM114A1, COA3, IMPA2, CIAO3, LPL, OIP5, RNASE2, PDZRN3, SEMA3A, CUTA, ZYX, GPX7, ORC1, MAPK1IP1L, RRS1, ANTXR1,
ICA1, TWIST1, LXN, RGS4, CFD, CSF2RB, PAEP, CNIH1, NCALD, TMSB15A, BZW2, GJA1, PPBP, MELK, PTP4A1, NVL, ID4, VPS28, ICAM3, RCBTB2, ZNF586, COL5A3, JAM3, EVI2A, CHI3L2,
SLC2A3, B4GALT3, SCGB2A2, RPA3, PCOLCE, DHRS11, LRRC15, ATF5, TGFB3, MFAP5, HBB, ELOVL2, LPAR6, RAI14, KCNE4, ADAM12, SRPX, STC2, TFF3, RPA2, PRDX2, ACD, MAL, FZD7, PPOX,
FXYD2, ALOX5AP, MX1, COL11A1, CST4, EMX2, PLAUR, SLC26A3, SERPINA1, TAF12, GREM1, COMP, TRAPPC3, POPDC3, EPYC, NREP, TPSB2, CD320, SCRG1, RASGRP1, TSPAN4, CITED2, TMEM14B, PRKAR2B, CHEK2,
NDUFB4, UTP14A, DACT1, SCUBE2, EIF4E2, SCGB1D2, BPHL, ZNF395, DLK1, MMD, ANPEP, MRPS35, VCAN, TPSAB1, GOLT1B, PLAAT4, FCN1, DIP2C, KIF5C, PTX3, QKI, GPR65, VEGFC, CD1E, IFI6,
HOPX, CHL1, GSTK1, CRIP1, SMAD3, FABP5, TES, RGS10, TMED3, COL10A1, SRPX2, CD200, MMP19, PDGFC, PLGRKT, BCL2A1, PCM1, LYRM4, PDZK1

Down-regulated or lower (247):
PI3, PSMD3, HIP1R, POR, PTPRD, CSK, SAT1, PPARG, CHD9, COL1A2, SREBF1, TCN1, VAMP1, CSTB, ANXA5, FERMT1, CBX6, USP16, PER3, C2CD2, PRKCB, ETS2, HNRNPA3, PNN, UGT2B15,
EPCAM, VPS35, CEACAM6, DNAJC2, USP9Y, SCAF4, GUCY1A1, RGS2, RPS4Y1, MECOM, TGFBR2, PBX3, PLTP, ATP9A, ATP8B1, CAST, PFKM, CES1, CCDC92, CCNO, ZNF589, ITGA6, REEP1, HPGD, WSB1,
ALDH2, CD99, S100A7, ZBTB38, TMEM259, WIPF2, TMT1A, SLC6A14, DMTF1, DNAJA3, KCTD5, ANOS1, JAG2, GRB7, PLCB1, HS3ST2, ANXA3, AKR1C2, TBL1X, KRT5, SCD, SMURF2, CDH3, BHMT2, TXNIP,
SPRR3, PTPRN2, SLC12A2, TRAPPC8, CRELD2, SRSF1, PGGHG, LSS, GRAMD1C, MMP12, ALCAM, HSPA4L, TRIB3, NPDC1, TAOK3, HACD3, KCNK3, ABCB1, MLXIP, GSN, CCL2, BLNK, ABHD6, PODXL, CCL4,
MEIS2, ABCC5, SCPEP1, CTR9, NCOA3, AIM2, GNAI1, LUC7L3, CLCA2, MYO5C, ADAMTSL3, CCDC69, MSN, CCND2, UBL3, S100A6, RBKS, FBXO21, ALDH1A2, ADI1, SERPINB9, ACOT9, PROM1, RGS5, C4BPA,
ST6GAL1, ORM1, RBM26, PAX5, RBP1, DDX3Y, BMP4, USP47, OSR2, SPP1, CYP2E1, IL17RA, PPP1R16B, KYNU, CDK17, PPL, TGFA, CEACAM5, KIAA0930, GPX3, FAM3C, TCERG1, DDX21, MEF2A, NUDT4,
GSTZ1, ASS1, HSP90AA1, HOXA11, MZB1, CD81, ZMYND8, SERPINB5, P4HTM, TAF1D, HSP90B1, DDIT4, FRY, SPTBN1, CXCL9, DYNLT3, CAPN2, RPS6KA2, AKR1C1, SERPINB4, PTCH1, ZNF638, SLC15A2, AMDHD2, GBE1,
DDX42, AKR1C3, BCHE, ALDH4A1, KRT6B, SIK1, TP53BP2, PGAP3, AGAP1, DAAM2, GSDMB, HEY1, CDC25B, INSR, ME1, NDRG1, MAT1A, PDE2A, BAMBI, IRF8, POU2AF1, MSX1, ABCG1, AGPAT2, KDM5B,
TBC1D31, ATP11B, ASXL2, RAP2A, PNMA1, PSCA, PIK3R1, TRIM44, P4HB, PCP4, RSRC2, CLSTN1, NTRK2, ITGB4, ASCL1, STARD3, WDR7, ATP1B3, KDM5D, FMO3, SERPINB3, AKR1B10, SIRT3, OGT, KDM3A,
ITPR3, CSGALNACT1, JCHAIN, PLSCR4, KRT6A, GALNT3, NOTCH2NLA, RSRP1, TIMELESS, JAK1, CHRDL1, EIF4G1, SREK1, VPS13C, TPP2, IL17RB, SAA4, OLFM4, ATP2B1, MT1E, RRAS2, ERG
